CPC006 SKMEL28 6H-BRD-K57080016-80.0
Homo sapiens, Enrichr library LINCS L1000 Chem Pert

Set type: genes differentially expressed after treatment with a drug or compound
Resource: https://clue.io/

Up-regulated or higher (97):
CUL9, AP1S1, PHC1, ERLIN1, COCH, CBLL1, DPYSL4, IGHM, PTGDR, OR1D2, IFNGR1, NPHP4, MAGI1, NR4A3, BTF3P11, NRP1, CD81, PGGHG, RGS9, HTT, ADAMTS8, DHX9, BEX4, NSUN5, GRK6,
MAPK9, IL22RA1, DCAF11, C2CD5, FGA, CYP2W1, EPHB2, ARID4B, ASMT, CLN3, P2RY2, PPP2R5D, CDC14B, NRTN, COPS8, BMP3, CCHCR1, NAV2, EP300, COLQ, TRIM13, DNAJC6, PPP6R1, NEU2, CCDC25,
COX7B, P2RY14, COX7A2, PKP3, FBXL12, HNRNPA3, PPIA, TBC1D1, HBS1L, WDR83OS, ANKRD12, PPFIBP1, FRYL, DYNC1LI2, ENPP1, LOX, APOA1, HUNK, PPFIBP2, BNC2, CASKIN2, SULT1E1, MGRN1, IKZF4, FZD9,
CRB1, NRSN2, ALOX5AP, ASRGL1, ANKRA2, KRT5, ADSL, ADH5, SPAG7, TFAP2A, ITCH, KLF15, CHRD, TES, GNG5, IGFBP1, ABR, RBM15B, ACTL7A, NTRK2, IDH3A, NRF1

Down-regulated or lower (89):
- ABLIM1 (actin binding LIM protein 1)
- ACSBG1 (acyl-CoA synthetase bubblegum family member 1)
- ADAMTS7 (ADAM metallopeptidase with thrombospondin type 1 motif 7)
- ADRB2 (adrenoceptor beta 2)
- AKR1B1 (aldo-keto reductase family 1 member B)
- ALG12 (ALG12 alpha-1,6-mannosyltransferase)
- ALX3 (ALX homeobox 3)
- AMACR (alpha-methylacyl-CoA racemase)
- APBB2 (amyloid beta precursor protein binding family B member 2)
- APOBR (apolipoprotein B receptor)
- ARHGAP19 (Rho GTPase activating protein 19)
- ARHGAP22 (Rho GTPase activating protein 22)
- ARHGAP25 (Rho GTPase activating protein 25)
- ARMC9 (armadillo repeat containing 9)
- ATP2B2 (ATPase plasma membrane Ca2+ transporting 2)
- ATP2C1 (ATPase secretory pathway Ca2+ transporting 1)
- ATP6V0A2 (ATPase H+ transporting V0 subunit a2)
- B4GALT4 (beta-1,4-galactosyltransferase 4)
- BABAM2 (BRISC and BRCA1 A complex member 2)
- BCAT1 (branched chain amino acid transaminase 1)
- BCLAF1 (BCL2 associated transcription factor 1)
- BHLHE40 (basic helix-loop-helix family member e40)
- CA4 (carbonic anhydrase 4)
- CALU (calumenin)
- CARMIL1 (capping protein regulator and myosin 1 linker 1)
- CCL17 (C-C motif chemokine ligand 17)
- CCL5 (C-C motif chemokine ligand 5)
- CCR9 (C-C motif chemokine receptor 9)
- CDC40 (cell division cycle 40)
- CDC42 (cell division cycle 42)
- CDK10 (cyclin dependent kinase 10)
- CEP290 (centrosomal protein 290)
- CEP85 (centrosomal protein 85)
- CHD7 (chromodomain helicase DNA binding protein 7)
- CHD8 (chromodomain helicase DNA binding protein 8)
- CHMP1B (charged multivesicular body protein 1B)
- CHRD (chordin)
- CTTN (cortactin)
- CYP3A43 (cytochrome P450 family 3 subfamily A member 43)
- DICER1 (dicer 1, ribonuclease III)
- ECEL1 (endothelin converting enzyme like 1)
- EDRF1 (erythroid differentiation regulatory factor 1)
- EHMT1 (euchromatic histone lysine methyltransferase 1)
- EML3 (EMAP like 3)
- FAM149A (family with sequence similarity 149 member A)
- FAM149B1 (family with sequence similarity 149 member B1)
- FMO2 (flavin containing dimethylaniline monoxygenase 2)
- FUT9 (fucosyltransferase 9)
- GDPD5 (glycerophosphodiester phosphodiesterase domain containing 5)
- GLO1 (glyoxalase I)
- GMCL1 (germ cell-less 1, spermatogenesis associated)
- GOLGA2 (golgin A2)
- GOLGB1 (golgin B1)
- GTF3C2 (general transcription factor IIIC subunit 2)
- GYG2 (glycogenin 2)
- HCN2 (hyperpolarization activated cyclic nucleotide gated potassium and sodium channel 2)
- HDAC6 (histone deacetylase 6)
- HERC6 (HECT and RLD domain containing E3 ubiquitin protein ligase family member 6)
- HFE (homeostatic iron regulator)
- HLA-DMA (major histocompatibility complex, class II, DM alpha)
- HTATSF1 (HIV-1 Tat specific factor 1)
- IDE (insulin degrading enzyme)
- IFNA2 (interferon alpha 2)
- IL4R (interleukin 4 receptor)
- JPT2 (Jupiter microtubule associated homolog 2)
- LINC01565 (long independently transcribed non-coding RNA 1565)
- LMAN1 (lectin, mannose binding 1)
- MACROH2A1 (macroH2A.1 histone)
- MAP3K4 (mitogen-activated protein kinase kinase kinase 4)
- NXT1 (nuclear transport factor 2 like export factor 1)
- P4HTM (prolyl 4-hydroxylase, transmembrane)
- PGM1 (phosphoglucomutase 1)
- PGRMC1 (progesterone receptor membrane component 1)
- PHGDH (phosphoglycerate dehydrogenase)
- PLPP1 (phospholipid phosphatase 1)
- PTK2B (protein tyrosine kinase 2 beta)
- PYCR1 (pyrroline-5-carboxylate reductase 1)
- RUVBL1 (RuvB like AAA ATPase 1)
- RXYLT1 (ribitol xylosyltransferase 1)
- SEC61A2 (SEC61 translocon subunit alpha 2)
- SESN1 (sestrin 1)
- SH3BP5 (SH3 domain binding protein 5)
- SMNDC1 (survival motor neuron domain containing 1)
- SNTB2 (syntrophin beta 2)
- SUV39H1 (SUV39H1 histone lysine methyltransferase)
- TNFRSF4 (TNF receptor superfamily member 4)
- USP22 (ubiquitin specific peptidase 22)
- ZNF287 (zinc finger protein 287)
- ZNF821 (zinc finger protein 821)
